# CPC004 VCAP 6H-amodiaquin dihydrochloride dihydrate-10.0

Organism: Homo sapiens
Source: Enrichr library LINCS L1000 Chem Pert
Set type: genes differentially expressed after treatment with a drug or compound
Resource: https://clue.io/

Up-regulated or higher (31):
FLRT3, CCR9, NAXD, DSG2, HEG1, YRDC, BNIP3, LILRB3, CACNG4, AK2, BAX, CCL19, CBFA2T2, CXXC1, FEZ2, CHCHD7, CACYBP, CCDC85B, PLEKHM1, ZNF821, NOP14-AS1, OLFML2B, CACNG5, EIF1AX, CHD8,
ARRB2, CIB2, B9D2, BATF, NOTCH1, EP400

Down-regulated or lower (23):
BEX4, IFNA14, BMP10, DBP, ECHDC2, DPF2, CLDN15, CLDN18, ATP6AP2, DMWD, APBA1, FGA, GTF2H2B, EPOR, ARIH1, CYP51A1, ACO2, NPAS2, C1orf35, LDLRAP1, SLC14A2, SYNRG, COMMD8
